# BRD-K33943748

Organism: Homo sapiens
Source: Harmonizome dataset LINCS L1000 CMAP Chemical Perturbation Consensus Signatures
Set type: small molecule perturbation
Association: gene-small molecule associations by differential expression of gene following small molecule perturbation
Measurement: gene expression by L1000 assay

Increased expression (11):
MEF2C CLTCL1 CACNA1H VIPR1 NEK11 THAP11 SIGIRR RAB26 COL8A2 AHCY SUPT3H

Decreased expression (16):
NR2F6 PAQR5 SIM1 GNAI1 XPNPEP1 RPLP0 DAXX CCDC144A RAB40A STK39 DCLRE1C GP6 NPEPL1 ACOXL RAD21L1 ZBTB7C
